Organism: Homo sapiens
Source: Harmonizome dataset LINCS L1000 CMAP Chemical Perturbation Consensus Signatures
Set type: small molecule perturbation
Association: gene-small molecule associations by differential expression of gene following small molecule perturbation
Measurement: gene expression by L1000 assay

Increased expression (60):
- SYNGR3 (synaptogyrin 3)
- SRC (SRC proto-oncogene, non-receptor tyrosine kinase)
- IKZF1 (IKAROS family zinc finger 1)
- CRTC1 (CREB regulated transcription coactivator 1)
- RIMBP2 (RIMS binding protein 2)
- TLL2 (tolloid like 2)
- CNTN2 (contactin 2)
- TGFB3 (transforming growth factor beta 3)
- COL4A5 (collagen type IV alpha 5 chain)
- GABRR2 (gamma-aminobutyric acid type A receptor subunit rho2)
- MYO15B (myosin XVB)
- SPDEF (SAM pointed domain containing ETS transcription factor)
- ZNF639 (zinc finger protein 639)
- CDK18 (cyclin dependent kinase 18)
- SCN5A (sodium voltage-gated channel alpha subunit 5)
- RCBTB1 (RCC1 and BTB domain containing protein 1)
- OPN3 (opsin 3)
- DNAH3 (dynein axonemal heavy chain 3)
- RNH1 (ribonuclease/angiogenin inhibitor 1)
- GJB1 (gap junction protein beta 1)
- APBB1 (amyloid beta precursor protein binding family B member 1)
- QTRT1 (queuine tRNA-ribosyltransferase catalytic subunit 1)
- AMT (aminomethyltransferase)
- KCNA5 (potassium voltage-gated channel subfamily A member 5)
- SPRED2 (sprouty related EVH1 domain containing 2)
- FXR1 (FMR1 autosomal homolog 1)
- CHD9 (chromodomain helicase DNA binding protein 9)
- ANK1 (ankyrin 1)
- ZDHHC8BP (ZDHHC8B, pseudogene)
- CSH1 (chorionic somatomammotropin hormone 1)
- MAP4K5 (mitogen-activated protein kinase kinase kinase kinase 5)
- REC8 (REC8 meiotic cohesin complex component)
- RAMP3 (receptor activity modifying protein 3)
- FMOD (fibromodulin)
- SPTBN4 (spectrin beta, non-erythrocytic 4)
- HOXA5 (homeobox A5)
- CDSN (corneodesmosin)
- MTA1 (metastasis associated 1)
- NIPAL3 (NIPA like domain containing 3)
- PLIN3 (perilipin 3)
- COL5A3 (collagen type V alpha 3 chain)
- DNASE1L2 (deoxyribonuclease 1 like 2)
- POU5F1B (POU class 5 homeobox 1B)
- FAAH (fatty acid amide hydrolase)
- LCE2B (late cornified envelope 2B)
- MUC6 (mucin 6, oligomeric mucus/gel-forming (gene/pseudogene))
- GGTLC2 (gamma-glutamyltransferase light chain 2)
- DEPDC1B (DEP domain containing 1B)
- MOBP (myelin associated oligodendrocyte basic protein)
- OTUB2 (OTU deubiquitinase, ubiquitin aldehyde binding 2)
- SSB (small RNA binding exonuclease protection factor La)
- RNF39 (ring finger protein 39)
- BTG2-DT (BTG2 divergent transcript)
- OR1D2 (olfactory receptor family 1 subfamily D member 2)
- NEURL1 (neuralized E3 ubiquitin protein ligase 1)
- PAK3 (p21 (RAC1) activated kinase 3)
- PSMD2 (proteasome 26S subunit ubiquitin receptor, non-ATPase 2)
- KLHL9 (kelch like family member 9)
- CPEB1 (cytoplasmic polyadenylation element binding protein 1)
- NEO1 (neogenin 1)

Decreased expression (65):
HS2ST1, RPL19, CCNA2, RPL17, KITLG, ZDHHC6, KDELR3, OPRM1, POMT1, GNGT1, DNAL4, OXCT1, SYCP2, PAPOLB, ADRA1B, CNR1, NQO2, CIB1, PHKG2, NCOA4, FZD8, KDM4D, CLDN4, ALDOA, PKD2L2,
RPL37A, OSBPL11, NGRN, TBP, TSPAN12, ING2, VAMP5, GADD45G, PRKX, CBY1, OR2F2, DYNLT1, ZNF749, ZNHIT1, ST8SIA5, CUTC, VPS50, NDST4, TUBA1C, NELFE, RPS10, TUBA1B, CYFIP1, DHX32, PPP2R2D,
IRGC, PRKD3, CTAG2, ARHGEF26, NR2C2, ZNF7, PAM, RPGRIP1, LINC01587, FIBP, CCR6, NPL, KIAA1549L, BEX3, ELOB

Set: BRD-K66641352
